Atropine-94 mg/kg in Water-Rat-Liver-5d
Rattus norvegicus, Enrichr library DrugMatrix

Set type: genes differentially expressed in rat or human cells and tissues after a compound
Resource: https://ntp.niehs.nih.gov/drugmatrix/

Up-regulated or higher (327):
Abcc2 Abhd14b Acaa1b Acadm Acox2 Acp2 Acsl4 Adh1c Adh4 Adi1 Agxt2 Aifm1 Ak3 Akr1a1 Akr1c14 Akr1d1 Akr7a3 Alad Alb Amacr Apoa1 Apoa2 Apoe Arf4 Arf5
Tat Atp5f1c Atp5mc1 Atp5mc2 Atp5pb Atp5po Baat Bckdhb Bet1 Bri3 Bsg Btbd2 C1h11orf58 C1qbp C4bpa C5h1orf210 C8b C9 Ca3 Ca5a Calm3 Canx Cavin3 Cbr4 Ccs
Cd302 Cdc42 Cdh1 Ces1c Ces1e Ciapin1 Cib1 Cideb Cldn3 Clpx Comt Copb2 Cope Cops9 Copz1 Copz2 Cox17 Cox18 Cox5a Cpb2 Cpq Creg1 Crem Csde1 Cstb
Cth Ctsc Ctsl Cuta Cyb5a Cyb5b Cycs Cyp1a2 Cyp2a2 Cyp2c11 Cyp2c22 Cyp2e1 Cyp2f4 Cyp3a9 Cyp4f6 Cyp51 Ddx27 Ddx6 Desi2 Dio1 Dnajc12 Dnajc3 Uox Dpyd Dpys
Ebp Echs1 Eci3 Eif2s1 Emc3 Enpep Ephx1 F5 Fabp2 Fabp7 Fah Fam162a Fasn Fbp1 Fgb Fkbp11 Fkbp1a Fmo1 Fmo3 Gadd45a Gc Gda Gemin6 Gjb1 Glyatl2
Gne Gnpnat1 Gpat4 Grpel1 Gsta2 Gstm1 Gsta3 Gstt1 Gstt3 Gtf2b Haao Hacd2 Hacl1 Hadh Hal Hand1 Hao2 Hcfc1r1 Herpud1 Higd2a Hmox1 Hnrnpa1 Hoga1 Hpn Hprt1 Hsd17b10
Hsd17b2 Hsd17b6 Hspa13 Hspa8 Hspe1 Iah1 Id3 Idi1 Itpa Ivd Jade1 Kansl2 Khk Pnp Kynu Lamp2 Lamtor1 Lamtor4 LOC120101643 LOC498277 Lrp1 Lrp11 Lrpap1 Lsr Map3k12
Mat1a Mif Mpc1 Mpst Mrfap1 Mrpl53 Mrps24 Mrps31 Msmo1 Mtarc1 Mvd Myd88 Ndufaf8 Ndufb10 Ndufs7 Ndufv2 Nedd8 Nipsnap1 Nit1 Nme1 Npm1 Nqo1 Nr1h4 Nsdhl Nudt21
Oas1k Onecut1 Orm1 Otc P4hb Pah Pdia3 Pdia4 Pebp1 Pemt Pgam1 Pgrmc1 Plau Plg Plpp3 Polr2i Ppp1ca Ppp1cc Ppp2r1b Prap1 Prdx1 Prdx4 Prkag1 Prkd3 Proc
Prodh2 Psma1 Psma4 Psmb10 Psmb3 Psmb7 Psmb9 Psmc5 Psmg1 Ptger3 Rab11a Rab11b Rab29 Rab38 Rack1 Rbm25l1 Rcbtb2 Rcl1 Rdh11 RGD1565157 Rnf114 Rnf181 Rnf5 Rpl10 Rpl18
Rpl39 Rps10 Rps11 Rps15 Rps3a Rps6 Rpsa S100b Sc5d Scp2 Sdc2 Sdf2l1 Sec11a Selenop Selenow Serpind1 Sigmar1 Slc10a1 Slc22a18 Slc22a7 Slc25a20 Slc25a3 Slc27a2 Slc2a2 Slc37a4
Slc38a3 Slc7a7 Slc7a9 Smim14 Smpd1 Snx3 Sod1 Srd5a1 Srp72 Srrm2 Srsf11 Srsf5 Ssr2 Stac3 Stat2 Stbd1 Stmp1 Sub1 Suclg1 Sult1b1 Sult2a1 Swi5 Tbca Tcea3 Thnsl2
Timm17a Timm23 Timm8a1 Tmed2 Tmem176a Tmem97 Tram1 Trap1 Trappc6a Tst Tuba1b Tusc3 Txnip Ube2b Ube2r2 Ubl4a Ugdh Ugt2b15 Unc5a Upb1 Use1 Uso1 Usp18 Utp3 Vps29
Wbp2

Down-regulated or lower (273):
Txn1, Mrpl28, Kdelr2, Cdo1, Ninj1, Zfp260, Tln2, Perp, Tgm2, Ndufb8, Stard7, Acadvl, Sparc, Hypk, Abcb11, Hrg, Sdhb, C9h2orf69, Tm4sf4, C4bpb, Pck1, Atp5f1a, Psmb4, Tsen34, Retsat,
Pgcka1, Ahcy, Pts, Anapc2, Gnmt, Lypla1, Ccz1, Crot, Snx5, Fahd2a, Msrb1, Ccl6, Zc3h15-ps3, Sar1b, Dusp2, Ldha, Atp5mc3, Pet100, Pccb, Pmvk, C3, Aldh6a1, Cox7b, Pecr, Faap24,
Tagln2, Plbd2, Ndufa5, Serbp1, Pon1, Mgat4b, Osgin1, Rnf130, Nnt, Cdv3l1, Cd74, Dnpep, Rab5if, Phb2, Pon2, Rida, Ibsp, Cyp7a1, Rps8, Aadat, Dgat2, Ctla2a, Fetub, Acox1, Serpina3c,
Zfp36l1, As3mt, Marchf6, Banf1, Rps7-ps20, Ppp1r3c, Os9, Mdh2, Ddc, Tsku, Mrps33, Itih4, Cfi, Fyttd1, UGT1A6, Wdr13, Ghdc, Adtrp, Sert1, Azgp1, Atp5mf, Pabir1, Pitpnb, Rpl6, Cxcl9,
Tfrc, HSD3B, Mtarc2, Tcp1, Itih3, Pnrc1, Tceal8, Scn4a, Hnrnpm, G6pc1, Rps20, Dusp3, Lage3, Cmbl, Fads2, Smpdl3a, Mal2, Rbis, Aadac, Tmed7, Cbs, Chmp5, Vrk3, Rarres2, C2,
Mgst1, Cyp2c6, Tmem14c, C5l1, Fos, Hp, Stt3b, Selenoh, Gamt, Mrps5, Acsl1, Btf3, Rrp7a, Asic3, Chchd3, Diaph1, Ugp2, Fth1, Carhsp1, Echdc2, Ubl3, Zfand6, Tmem150a, Tubb4b, Ehhadh,
Ece1, Nupr1, Agt, Stmn1, Cdc50a, Dhrs1, C1s, Selenof, Bola1, Pacc1, Laptm4b, Net1, Tars1, St3gal6, Ldhal1, Lipc, Mgat3, Clta, Uqcrh, Pgap6, Rpl12, Atp6ap2, Nme2, Rnase4, Vegfa,
Rbbp7, Vdac3, Hspa5, Churc1, Pmpca, Adora3, Esd, Apoa5, Asgr1, Hmga2, Sars1, Vtn, Sypl1, Psmd2, Ran, Ltap1, Ankrd13c, Tpt1, Ctsf, Acadl, Wfdc2, Vps51, Pcbp1, Mrps23, Ssx2ip,
Spon2, C1qa, Bkgd, Tsc22d1, Ang, Gbe1, Apoc1, Gdi2, Popdc2, Rbp1, Eef1b2, Slc25a25, Serpina10, Fabp1, Nek7, Pttg1ip, Memo1, Mpnd, Ppa1, Dus1l, Serf2, Pgk1, Sult1e1, Rai14, Nrbp2,
Erlin1, Btbd1, Isca2, Nlgn2, Ppp1cb, Kcna2, Acly, Kank1, Urah, Rpl23, Cxcl12, Aldh3a2, Capn15, Uqcrc2, Nptxr, Slc34a2, Tgoln2, Serpini2, Acad8, Decr1, Pdia5, Snw1, Acaa2, Chpt1, Ybx3,
Cp, Hadhb, Dram2, Cxcl1, Ndfip1, Babam2, Adra2b, Cul3, Tacr1, Insig2, Ttc13, Katnbl1, Glod5, Mmp2, Pxmp2, Apcs, Pigr, Rfc1, RGD1561181, Uba2, Glul, Irak1, Rbm39
